Organism: Homo sapiens
Source: Enrichr library LINCS L1000 Chem Pert
Set type: genes differentially expressed after treatment with a drug or compound
Resource: https://clue.io/

Up-regulated or higher (138):
TAPBPL, GNG5, NPFF, ITGB1BP1, MPZL1, TGM2, KPNB1, VAMP4, NRIP3, ADRA1A, INTS9, YME1L1, IMPG1, NPTN, CDH3, GOLT1B, PARM1, NPEPL1, INF2, MPP3, SYT11, EPS8, APMAP, ZNF10, NRXN2,
BET1, TAF6, ETV2, ASPN, ITPR1, IGHM, PPIA, XPNPEP1, TBX10, CCKBR, TSKU, ITGA2, REEP4, FERMT2, LGR4, CCDC30, PRAF2, SNAP25, ACD, CPD, PDE6G, RBKS, LMO4, LETM1, HUNK,
LGALS8, TAF1D, NPRL3, PTPN21, RREB1, HLA-DRA, IREB2, ALDH1L1, CAST, AHCYL2, PPP1R14B, GATA2, DNMT1, IQGAP1, CXCR5, PRPSAP2, SPICE1, CD4, LOC100499177, ABCA1, KRT19P2, SIGLEC8, PRKX, FAM234B, RTN3,
NPAS2, HAVCR1, BRD3OS, OPTN, CYP2R1, ABAT, NPM1, TJAP1, GTPBP8, OGT, COPS8, PATJ, MLEC, RIPOR1, RPA1, COPS7B, CUL9, P2RY13, IL6ST, PRR16, PPP2R5D, SYT1, DOCK6, SNHG20, BNIP3,
MOG, BTF3P11, ZNF33B, TAFAZZIN, FGFR4, IL16, WNT6, ARID4B, NPR2, IGF1R, OR10J1, ABHD6, MARS1, CDK7, SFRP1, DTNA, PSMF1, TCP11L1, IL22RA1, LGI2, CAD, KCNJ5, KCNQ1, FOXM1, BICD2,
IER3, KLKB1, DEFB1, CDC14B, NPR1, TBC1D1, FSD1, TCF12, TM4SF1, NPBWR2, IFT81, IGHMBP2, ASRGL1

Down-regulated or lower (103):
- EHMT1 (euchromatic histone lysine methyltransferase 1)
- CXCL13 (C-X-C motif chemokine ligand 13)
- AP1M2 (adaptor related protein complex 1 subunit mu 2)
- NOP14-AS1 (NOP14 antisense RNA 1)
- CCNF (cyclin F)
- GOLGB1 (golgin B1)
- ATF4 (activating transcription factor 4)
- AGK (acylglycerol kinase)
- DPYD (dihydropyrimidine dehydrogenase)
- DLEC1 (DLEC1 cilia and flagella associated protein)
- BCAT1 (branched chain amino acid transaminase 1)
- NTRK2 (neurotrophic receptor tyrosine kinase 2)
- CEP83 (centrosomal protein 83)
- SIKE1 (suppressor of IKBKE 1)
- HFE (homeostatic iron regulator)
- ARHGAP15 (Rho GTPase activating protein 15)
- HLF (HLF transcription factor, PAR bZIP family member)
- PVRIG (PVR related immunoglobulin domain containing)
- QTMAN (queuosine-tRNA mannosyltransferase)
- ARHGAP35 (Rho GTPase activating protein 35)
- BCLAF1 (BCL2 associated transcription factor 1)
- PLXNA1 (plexin A1)
- BAHD1 (bromo adjacent homology domain containing 1)
- EBF2 (EBF transcription factor 2)
- ZNF862 (zinc finger protein 862)
- TACC2 (transforming acidic coiled-coil containing protein 2)
- ZNF287 (zinc finger protein 287)
- DICER1 (dicer 1, ribonuclease III)
- ACSBG1 (acyl-CoA synthetase bubblegum family member 1)
- CEBPE (CCAAT enhancer binding protein epsilon)
- ATXN7L1 (ataxin 7 like 1)
- MMP1 (matrix metallopeptidase 1)
- HADHB (hydroxyacyl-CoA dehydrogenase trifunctional multienzyme complex subunit beta)
- BEX4 (brain expressed X-linked 4)
- ESRRA (estrogen related receptor alpha)
- APOC4 (apolipoprotein C4)
- CACNB1 (calcium voltage-gated channel auxiliary subunit beta 1)
- CA14 (carbonic anhydrase 14)
- ERBB3 (erb-b2 receptor tyrosine kinase 3)
- SLC22A1 (solute carrier family 22 member 1)
- DEXI (Dexi homolog)
- F11R (F11 receptor)
- LINC00588 (long independently transcribed non-coding RNA 588)
- ABCA5 (ATP binding cassette subfamily A member 5)
- FAM163A (family with sequence similarity 163 member A)
- GPRC5B (G protein-coupled receptor class C group 5 member B)
- DCP1A (decapping mRNA 1A)
- CCDC33 (coiled-coil domain containing 33)
- KCNJ5 (potassium inwardly rectifying channel subfamily J member 5)
- CCDC22 (CCC complex scaffolding subunit CCDC22)
- CRHR1 (corticotropin releasing hormone receptor 1)
- WDR26 (WD repeat domain 26)
- COL11A2 (collagen type XI alpha 2 chain)
- C1orf54 (chromosome 1 open reading frame 54)
- PRKACA (protein kinase cAMP-activated catalytic subunit alpha)
- ATP2C1 (ATPase secretory pathway Ca2+ transporting 1)
- CCL5 (C-C motif chemokine ligand 5)
- KDELR2 (KDEL endoplasmic reticulum protein retention receptor 2)
- NRIP1 (nuclear receptor interacting protein 1)
- NOSIP (nitric oxide synthase interacting protein)
- UBE2J1 (ubiquitin conjugating enzyme E2 J1)
- ZNF821 (zinc finger protein 821)
- CIB2 (calcium and integrin binding family member 2)
- EVA1B (eva-1 homolog B)
- HCN2 (hyperpolarization activated cyclic nucleotide gated potassium and sodium channel 2)
- EXT2 (exostosin glycosyltransferase 2)
- CCL18 (C-C motif chemokine ligand 18)
- AKR1C1 (aldo-keto reductase family 1 member C1)
- ASGR2 (asialoglycoprotein receptor 2)
- PGRMC1 (progesterone receptor membrane component 1)
- CCDC40 (coiled-coil domain 40 molecular ruler complex subunit)
- CLDN7 (claudin 7)
- CD59 (CD59 molecule (CD59 blood group))
- FAM53B (family with sequence similarity 53 member B)
- ZNF91 (zinc finger protein 91)
- ERG (ETS transcription factor ERG)
- COL5A3 (collagen type V alpha 3 chain)
- LTA (lymphotoxin alpha)
- STX4 (syntaxin 4)
- PTGS1 (prostaglandin-endoperoxide synthase 1)
- ALDH6A1 (aldehyde dehydrogenase 6 family member A1)
- PLXDC1 (plexin domain containing 1)
- CASP10 (caspase 10)
- CYLD (CYLD lysine 63 deubiquitinase)
- ASMT (acetylserotonin O-methyltransferase)
- CENPS (centromere protein S)
- CSPG4 (chondroitin sulfate proteoglycan 4)
- PARP2 (poly(ADP-ribose) polymerase 2)
- NXT1 (nuclear transport factor 2 like export factor 1)
- ADAM20 (ADAM metallopeptidase domain 20)
- RSRP1 (arginine and serine rich protein 1)
- SSTR3 (somatostatin receptor 3)
- BEND5 (BEN domain containing 5)
- FGF18 (fibroblast growth factor 18)
- DCPS (decapping enzyme, scavenger)
- ART3 (ADP-ribosyltransferase 3 (inactive))
- BABAM2 (BRISC and BRCA1 A complex member 2)
- ABCF3 (ATP binding cassette subfamily F member 3)
- ZNF83 (zinc finger protein 83)
- ATP6V0A2 (ATPase H+ transporting V0 subunit a2)
- ATP5PO (ATP synthase peripheral stalk subunit OSCP)
- ADAP2 (ArfGAP with dual PH domains 2)
- GABRA4 (gamma-aminobutyric acid type A receptor subunit alpha4)

Gene list: CPC001 HCC515 24H-sch 58261-10.0
